Experiment: POU2AF1 OE MOUSE GSE12421 CREEDSID GENE 2312 UP
Species: Mus musculus (genes given as human orthologs)
Database: ChEA3 benchmark signatures
Content: genes that go up after a single transcription factor is knocked out, knocked down or overexpressed (GEO study)

Genes (268):
MRPL3, CD81, STAT4, HMGB2, LSM3, ADGRG1, SELENOP, DNTT, PSMA2, SUMO1, GMFG, TRIM28, MAGOH, PSMA3, HSP90AA1, CHSY1, NR1I4, DHRS3, MDH2, LUC7L3, TRIB2, SOCS2, ANP32B, NDUFS6, MAD2L1,
RGCC, PSMC3, ETS1, SYTL2, PSMA5, CHCHD1, PRKCB, GIMAP8, SMC4, YWHAE, SHCBP1, CACYBP, BTLA, DDX39A, RALGPS2, EMP1, RRS1, CDCA4, MZB1, NUP37, DUSP6, CCT6A, TYMS, E2F2, ANXA1,
IFI27, CRIP1, PSMA6, CCT5, TARDBP, RAG1, TM6SF1, RNPS1, CAP1, NAF1, TMEM64, RPL34, ARPC5, PTMA, HPRT1, LRWD1, ARHGDIB, BLNK, HNRNPD, PTTG1, CYC1, MYC, NGLY1, PPP1CA, LYL1,
DHX40, CD93, ARPP21, CDCA8, UCP2, EMG1, ATP5MC3, PBRM1, PLCG2, CCNB1, NOC4L, EZH2, UQCRC2, SNX2, XBP1, DDX1, SRM, SLC16A1, ADA, IFITM1, CALM2, FAM117A, NACA, MIER3, CCT2,
SERP1, RPL14, AP1AR, QSER1, GPAT3, ID2, FNBP1L, GRK6, COX7A2, CD52, DAZAP1, PLBD1, H2AZ1, XTBD1, TUBA4A, NEDD9, SNRPA1, PSMD14, C1QBP, DNAJA1, FKBP3, CCT7, PHGDH, TRIM59, CCNB2,
EGLN2, IFRD1, FARSB, GBP7, RPS8, LBR, MYL4, SRSF3, RRM2, EIF2S1, ARPC5L, HCK, ATF1, PBK, CNOT2, TUBA1C, GAS2L3, H2AX, EBF1, RNF145, AIMP1, SUMO2, HNRNPM, TDP2, NOP56,
IGLL1, MAT2A, PSMB6, CCNA2, MTARC2, CCNE2, PAIP2, NME2, FBXO5, ENDOD1, ANP32E, RBMXL1, MKI67, MBNL3, SRSF1, PRPS2, LXN, RPS12, SYVN1, DYRK2, HMGN5, MIR17HG, RPS27A, KPNA2, PSMD6,
GPBP1, ATP5F1B, HSP90AB1, PCNA, SPIB, UQCRFS1, TEX30, CDK6, RPL15, TMEM131, IMPDH2, NDUFB6, GGA2, CHCHD10, KIF20A, PNP, CNBP, TIMM23, CDK1, HNRNPA0, POU2AF1, PGRMC1, CPSF6, QRSL1, NPM1,
DCK, THY1, VPREB1, HSPD1, LGALS9, CRLF2, PSMD12, CD24, RNASEH2B, RFC4, CDCA7, CPT1A, RAN, NMI, NUCLEOLIN, NUDT4, VPREB3, AKAP12, PPP1CB, CCT4, SNU13, ANKS1A, LIG4, SH3BGRL, HMGB3,
CDC20, UHRF1, MRPL18, RBBP7, HINT1, CHORDC1, SNRPE, YPEL2, RRAS2, RPL7, NDUFV2, GIMAP4, RAD21, PSMB4, PPID, PCBP1, PAG1, EIF4H, FAM53B, PSMC4, NCAPG2, CDCA5, TBC1D10C, GNL3, ATP1B3,
PABPC1, PDE2A, CKS2, ID3, NSUN2, IRAG2, RNF187, APEX1, SLC5A9, CD79B, PIR, CTPS1, GCSH, SLC66A3, MTF2, TCF12, CASP2, SGK1
